Gene list: Pediatric existing representative zebrafish disease, PMC6023479 (Table1)
Species: Homo sapiens
Database: Enrichr library Table Mining of CRISPR Studies
Study: PMC6023479
Set type: hits from tables of published CRISPR screens

Genes (26):
ATP7A, ABCD1, ACVR1, AK2, STX1B, ADA2, DSTYK, CHD7, SDCCAG8, WNT5A, SMN1, CEP55, CACNA1C, DMD, SLC39A14, MAP2K1, SCN1A, SLC25A38, ANKS6, PITX2, CTNS, ALAS2, KCTD13, BAG3, DZIP1L,
EXOSC3
